Organism: Homo sapiens
Source: Enrichr library LINCS L1000 Chem Pert
Set type: genes differentially expressed after treatment with a drug or compound
Resource: https://clue.io/

Up-regulated or higher (10):
- AKT1 (AKT serine/threonine kinase 1)
- ATF1 (activating transcription factor 1)
- ATF7IP (activating transcription factor 7 interacting protein)
- BLCAP (BLCAP apoptosis inducing factor)
- CDKN2D (cyclin dependent kinase inhibitor 2D)
- CLN3 (CLN3 lysosomal/endosomal transmembrane protein, battenin)
- F11R (F11 receptor)
- HSD17B12 (hydroxysteroid 17-beta dehydrogenase 12)
- KCNJ12 (potassium inwardly rectifying channel subfamily J member 12)
- KLK8 (kallikrein related peptidase 8)

Down-regulated or lower (16):
ZRSR2 HBB ZP2 ZNF79 ZYX ZNF787 ZNF93 ARHGAP33 ZNRF4 ZZEF1 ZNHIT3 ZNHIT1 TAX1BP1 AURKA ZSCAN12 ITGA6

Gene list: CPC003 PC3 24H-cgp 7930-10.0
